GSE102505 1 V 2 TUNICAMYCIN HUMAN
Homo sapiens, Enrichr library RummaGEO DrugPerturbations 2025

Study: GSE102505
Set type: genes differentially expressed after treatment with a drug or compound
Resource: https://rummageo.com/

Up-regulated or higher (1074):
RAB11FIP1 SOX8 SLC35F1 LDLR ID4 NDFIP1 AEBP1 KIF1A CEP112 ERICH2 RPH3AL CTTNBP2 NRCAM NUDT4B LRP8 EFNA1 ZNF391 PLOD3 TET1 MAPK8IP3 MMP16 MAPK4 EPHB3 COL6A1 CBFA2T3
PPP1R13B DOK6 GJA3 AXIN1 TUBB2A TRIM36 TRPS1 ARHGAP5 GRID1 FGFRL1 KIF26A SRSF12 TRAF6 GOLGA8B BLACAT1 CARD8 GOLIM4 PCYT1B SCARB2 FAM131B TOX3 ZNF605 LAMA5 GPC2 ADGRB1
TUBA1A FRY MOGAT2 PELI1 TSC22D4 ZNF362 NES CD276 SEMA4D SPRY4 DDX5 HOXC6 TRO OSBPL3 INPP4B HOXC4 LRP3 ADCY1 COL23A1 RRM2B KIF21A SEPTIN11 UNC5D MLC1 CLHC1
HOXA10 CLMN TNFRSF19 CLCN3 RPL38 CMTM3 FYCO1 MCC CASD1 PRR23A PROCA1 IGFBP2 AP1AR PTP4A3 BMERB1 SRGAP2 B3GNT5 ALDH6A1 CLYBL YLPM1 HYDIN SLC47A1 H2AC25 EGFLAM SLC29A4
CHST6 CCND2 NPTXR RPL29 SHC2 SNRPN POLR2J3 TRIM24 SLC17A9 IFIT2 RNF44 PAQR3 HEY1 ST6GAL1 SOBP ITGA6 ACTL8 HOXA3 SLCO5A1 ATRX NIPSNAP1 SCARB1 SOX11 RIMS4 TSC2
SLC38A1 PGM2L1 RGMA RORA SLC22A15 CALM1 ARL4C RFX7 SATB2 MT1X GOLGA8A AGAP1 CHRNA4 RNF150 VPS13C TMEM161B ABCC5 PXMP2 PTCH1 HLF CDH15 EGFR LRP1B DYNC2LI1 SOX2
PDE4B JPT1 CHGB SLC7A8 B3GAT1 HOXC13 GLCCI1 STK38L BST2 SEMA6D RETREG1 NALF2 SMIM10L2B SHANK2 SEC61G POTEC CSPG4 COQ8A CREM CCNG1 CBLN1 PLPPR5 TANC1 TCN2 COLEC11
NCAM1 MCF2L NBEA SHC3 KIF5C QKI CPNE7 LDLRAD3 FMC1-LUC7L2 PCDH12 HOXC8 ITPR1 GSPT2 GGT1 NKD2 RPL34 FAM167A SLC25A6 VWA1 MAGEB2 RCOR1 CHURC1 HOXA9 SHANK1 EPDR1
GPR37 GPATCH2L CMBL DIP2B SDK1 POU3F3 DUSP16 JAKMIP2 FGFR3 TCF7L1 IGSF3 PTPRZ1 FCGR2A BMP7 ADGRL3 PJA2 P2RX7 IL21R GRIK3 SLC6A11 KDM5B CDPF1 MIDEAS S100B GAB2
PDE3B EIF4E ADAM19 ARL4A RIC3 LRRC75B TLE3 CIPC KIAA1958 PRUNE2 SGSM1 SYN2 MAF ASS1 PTGS1 KCNH2 ERAP2 C1orf226 NCAM2 DPPA4 DNAAF2 MAP2K6 RHOU SFMBT2 HUNK
GSC RNASET2 PCNX4 MAPK1IP1L SPON2 CA14 KCNC4 ADAMTSL4 ARK2C KCNQ2 PPP2R5C EEF1A2 ZNF521 CCDC102B CASTOR1 C2orf72 DNAAF9 SERINC5 STOX2 SESN1 TMEM170B C1QTNF6 LGALSL TCF12 NOS1AP
UTS2R UNC5B ARHGEF3 FDFT1 PDE4A CDHR1 SEMA3G KRABD5 PODXL RNF144A PTPN13 PCSK1N EVL TBC1D31 GNG2 KCNN2 DIXDC1 PEG10 PRKD3 TMEM179 HS3ST3B1 ATP8A1 IL20RB ACAD11 SESN3
TMC7 CLU IFT27 BACH2 TMTC2 TGFBR1 MAPK10 PTN ARVCF COL27A1 PRKAR1A MAGEA12 AIF1L ARHGAP26 TTC28 NKX2-5 FREM2 MOB3B ANK2 SLC1A3 CGREF1 LEMD1 SKAP2 DUSP9 GLI3
ADH5 LUC7L MFAP5 COL16A1 IQGAP2 WSCD1 CPXM1 PNMA8A CAMK2N1 SEPTIN3 GPR158 SLC22A23 TMPRSS5 RALGAPA1 RBP1 LARGE1 CABP4 TMEM278 SOX4 FBXO16 IDH2 TOX2 LINGO1 FAM89A ANKRD36B
CYRIA SLC49A3 CYTL1 BEX2 DOCK4 CECR2 SIPA1L1 PON2 ACOX2 DNAJC12 DBI IGFBP3 SCD SPARCL1 SPTSSA ADAMTS9 C1orf115 RAB11FIP4 KAZN ARHGEF40 AGPAT5 CKB ASPNAT VAX1 POTEI
DHRSX HMGCS1 DHRS7 SMARCA5 NHSL1 KLF7 IDS EYA2 A2M NCAN BCHE GALNT11 DAAM1 EYA1 NTPCR ZBTB20 DIPK1C ALDH3A2 AP4S1 HS6ST2 PAXBP1 MAML3 BPTF ATF7IP ANKRD36C
ABLIM1 CACNA1H RPL22L1 GNG4 STMN3 MYC DRAXIN HR EDA2R ECSCR ADRA2C KDM7A ALDH2 HBG1 TSHZ1 KCNH1 MMP2 FGF23 ARHGAP4 ATOX1 DUSP2 TLE1 MTARC1 CAMKV DTNA
KLLN DENND6A GPAT3 CCDC88C MYO1F CASP3 NEO1 AGPAT4 SMKR1 GAS7 EFNB3 MSX1 MAX SLC2A10 IGSF8 PDGFC PGGHG CHN1 IRX2 NPIPA2 BAG5 IL2RB TMEM100 NOVA1 VWA5A
INSIG1 UNC5C MCOLN2 HIP1 AXIN2 STRA6 LONRF1 CDK2AP1 EMILIN2 MSMO1 MICALL2 GPR153 TRPM8 CNIH3 HNRNPA1 LMF1 GSTT1 PAPOLA REC8 DCP2 DIP2A ADGRG1 GDF15 TET2 ELMOD2
SEMA3A CNTNAP3B JAM3 PNMA2 NFIA PCSK5 PDLIM4 QDPR JSRP1 ETNK2 LZTS1 GTF3C1 STRN3 RBBP6 RBM25 ANKRD30BL KIAA1217 CIRBP DCLK2 PCOLCE2 ZNF853 PRXL2A FABP7 RYR2 HMGCR
HOXC10 DIP2C SEMA6A GPR155 RAPGEF5 S100P CDKN1C NRARP LRPPRC ADGRL1 BPHL TENM2 PBX1 LRRC8B CXADR RUBCNL HRK KCTD3 TAMALIN APP SH3BP5 GFOD1 GSE1 NRDE2 NACAD
TCF7L2 PTPRD SDC3 VGF OLIG1 PRKX PGAP1 SPRED1 AKAP9 MAFB ZNF516 RGS12 CASK POLR3G TNFRSF1B NDRG4 MAP3K1 LBR RAB39B KIF5A ZNF586 CCN3 ELOVL6 HAGHL CPVL
ABAT HES6 AHNAK2 DNM3 PERP HOOK3 ATF5 GDAP1 GPAT2 RMND5A FLRT3 CHRM3 BRAT1 BTG2 AQP7B GABBR1 JAG2 ZDHHC1 FMNL2 METTL8 LRCH2 TOP1MT ITPK1 ZNF704 CPPED1
ACAA2 ELAPOR2 ALDH1L2 NRIP1 POU3F2 TSPAN33 NMNAT3 KDM5C PRAG1 VCAN TSPAN14 GNG7 MTTP CA12 SOX9 AKT1 ADAMTS4 MYH10 RGS6 SLC39A10 ETV1 CHST11 GPRC5B GPR37L1 EPN2
D2HGDH PPP4R3A PPP1R14C HDAC11 SORD MYEF2 CERS4 NPAS3 TIMP3 RTN4R PLXNA4 C6orf141 PCNX2 KDM6A TNIK NIPSNAP2 CCDC112 VSNL1 ZNF711 H2BC9 CX3CL1 FRMD3 ANKRD36 KCNG1 COL9A3
GPHN SVIL OLIG2 NEUROD1 GPR173 ATP2B4 LOC102724023 CHST1 FAM181B PLEKHH2 GLDC PLEKHG1 PCDHGA12 MARCKSL1 CHRNA9 HOXA5 SPRY1 MBNL3 EXTL3 RADX METAP2 CIB2 GTF2I TBC1D16 PTCHD4
DPYSL5 PKD1 CFAP97 DTX4 SALL3 ACSL3 EFNB1 SYT17 CERS1 TMCC3 HOXB3 GALNT18 CELF2 TRIM2 RGS16 ADAMTS3 KLHDC8A DCAF4 LPIN1 MIMS2 APBA2 PHF21B CHD7 AMOT MAPT
ARHGEF4 FKBP3 SULF2 SH3D19 CDC42BPB SOCS4 B4GALNT4 CCDC8 ZBTB7C RCAN3 PRKAR2B SCG2 RAB3GAP2 RGS17 RFX3 CFAP263 TSC22D1 RASSF3 PNMA8B MTSS1 JPH1 PRKCD PAG1 MSI2 MAP9
CTNNBIP1 BEND5 ADD2 ERLN SALL1 TNNT1 HSPA1B PGBD5 ABCA3 COLGALT2 TRIM9 SNX27 CXCL14 BLVRA NRG2 TIAM1 GABBR2 DIRAS1 PNMA6A B3GALT1 SLC12A7 PARP11 STK33 ZNF277 CHCHD10
PILRB SLC6A16 CREB5 GJB1 CBX2 FNIP2 TNFSF13B SLC4A4 PCDH10 CACNG8 CORO1A ABCD4 MBOAT1 PRKAB2 GPM6A HOXC9 CUX1 SELENBP1 ELFN1 CRMP1 HLA-A SPRY2 PCDHAC2 GADD45G SYT12
ADAM23 NDRG1 PLP1 PCDH17 TMEM106B ICA1 SLIT3 HOXB2 POTEF ETV5 CORIN EGF PHF14 SHISAL1 SLCO4A1 GAP43 PIK3IP1 DNAH9 ARFGEF3 RRAGD KCNJ2 SLC4A3 CREG1 IPCEF1 NAA30
NTF3 LSM7 IGFBP5 STON2 PPP1R14A NDUFC1 PRTFDC1 SOX21 OSBPL5 PARVB ZEB1 ZKSCAN2 LEPROTL1 TCIM GALNT15 N4BP2 FXYD6-FXYD2 KLHL8 GLUL VAMP5 NAMPT PDLIM3 IQCJ-SCHIP1 MXD1 NIM1K
ZNF74 LIFR SLC7A2 PLD4 TTC14 GOLGA7B AGXT WDR74 GALM SMIM30 MDM2 OPLAH DPY19L1 USP7 NIN NANOS2 SLC13A3 CCDC181 IL17RD VPS35L CELF6 CHD1 SMOC1 PCSK6 GNAZ
DOCK6 ATP5MJ ZNF423 GRIP2 OCIAD2 MNX1 ZIC1 KMT2C SOX18 FSCN1 MYO15B RPS29 DUOX2 SQLE TMC6 SMOX SORL1 FASN SNAPC3 L1CAM SIPA1L2 SULT4A1 EXD2 CRIP2 SREBF2
PTPRN2 FARP1 IGDCC4 PLEKHA4 CT45A10 RTN1 DDR1 ZIC2 FBXW7 SRPK2 CYFIP2 SRI BMPR1A PROX1 BRSK2 KCNK15 REV3L BCL11A KIAA0408 GABRQ TMX1 PDPN ODAD4 SHROOM2 SOX6
RAB4A IDUA NKAIN1 LRATD1 PALD1 CADM1 N4BP2L2 KLHL24 INTU ERC2 DGLUCY FDXR MYO5B SDR39U1 MTCL3 EPHB1 PCDH1 EMX2 MAFF ENHO KLC1 ADAM22 GABRB2 WSB1 DNAH14
SMYD3 ADGRB3 FERMT1 GPM6B PLCXD1 PHKA1 LMBR1 TNRC6C CACNG7 AUTS2 GPD1L TP53RK IL3RA RHOBTB2 KLF4 UBE2G2 ARC ITGA2 PKDCC FAM43A BAZ1A PLEKHB1 EN1 PMS2 TMEM231
FUT9 MLLT11 RADIL PDZD4 LIMCH1 NFE2L3 POTEE VASH1 IL1RAP LRRC4B RDH11 PLCH1 FAM169A PARP1 RPRD1A PCDHA12 ZNF608 P2RY1 MERTK TRIB2 ZMAT3 FZD9 PLAC9 EIF5 HOMER2
NLK BZW2 MPP3 HSD17B1 LONRF2 CABIN1 DHRS4L2 SOX5 NGEF TAF7 DOC2B NFATC1 PCNX1 PLA2G3 TSPAN18 KNOP1 TOP2B TTYH1 UNC13A TTC3 SYBU SEMA3E PLEKHG3 TLN2 ZBTB10
POU3F1 HOXB4 STMN4 KCNA2 MARK1 KLF13 LAMTOR3 CDK14 AQP7 RASSF2 S100A4 CXXC4 SLC39A6 CORO2A PCDHGA10 KIAA0825 CNKSR3 BAMBI EEF2K CAMK1D MSRB2 MARK3 RASGRP1 QPRT IGSF9B
LSAMP ATP9B DNALI1 ID2 PLCD3 FBRSL1 PNN FGFBP3 PCDHA6 SPATA6 TBC1D9 SRRM2 PTGR3 CD37 DLK1 PDE9A CORO2B CNKSR2 WNT9B PRAME PARD6G USP18 RBM28 RNF130 TPD52
TPSG1 SPOCK1 SEPTIN2 C14orf132 KIAA0586 TUB RHOJ CNDP2 SLC9A2 DHCR7 MED12L CPNE2 SLITRK3 ONECUT2 RAB6B DDHD1 TTLL4 MGAT4A TP53I11 NFASC RPS3A DUSP6 GSG1L CBX4 KCNF1
SALL2 BAZ2B SPARC MTHFR TNFAIP2 SAGE1 TUBB2B OBSL1 KANK1 TUBB3 AZIN2 MEGF11 IDI1 LRRC3 CITED1 INSR FAT1 ZC3H8 ZC4H2 MVB12B PCBP3 WWTR1 EPCIP PYGL

Down-regulated or lower (1190):
CABLES1 FDX2 AFAP1 CLDN1 USP53 KIFBP DNAJC25 KLHL35 KPNB1 ITGA1 INHBA CARM1 SPDL1 DAAM2 RGPD1 FAT4 LIMD2 LTBP1 SLC1A5 RRM2 ARHGAP6 NUDC LOX POU4F1 GJD3
TRPC4 LURAP1L PLTP SGO2 PRSS23 CASP1 CLVS1 GINS4 HYCC1 CDC5L FMR1 RBBP5 ITGAV SEC22B TNFRSF11A SAXO1 ANXA1 TBX18 RBMX ETF1 GGNBP2 SSB SBNO1 RPL12 SLC16A14
LTBR UBE2E1 ATP6AP2 CFAP300 MCTS1 SNX19 UBE2V1 LRRCC1 GINS2 RNASEH1 SERBP1 LGALS8 CDKN2A BRK1 TMEM255B ATP5MG HIF1AN CCPG1 DONSON ICAM1 SMIM14 RANBP1 PPIC ECHDC2 EDIL3
UBC SFMBT1 WASHC2C COL12A1 EIF6 NIBAN1 KLHL5 CD44 SYT15B UAP1 SEC14L3 STK38 PTGR1 ANXA2 PRR11 OGFOD1 ARHGEF18 VCP FOXL2 CCDC34 CENPW KLF2 SCN3A TRIM44 NUSAP1
SAR1A AAK1 PAWR GFM1 H2AZ2 RAD51 ANP32B ITFG2 GADD45A DNAJC8 CEP70 SVIP FBXO32 FHL2 KRT80 ADGRL4 DAZAP1 DNM1L TPI1 KLF9 PSMB2 TOP2A CTNNAL1 SLC38A1 ECE1
OGA MLXIPL MEGF6 CDH13 ZNF518B CHMP1A KDM5A SIX1 TOPORS POLE4 CAPN7 YAP1 DFFA PLAA SNX33 ITGB3BP SLC9A7 ODF2 EIF4G3 DNMT1 CHAMP1 SEMA5A UPF3A MTPN PPM1H
THBS1 XRN2 PKM TRHDE PSMA7 FSTL1 DIS3 RIBC2 PABPC1 PNPLA2 PLK2 FBXW2 EFR3A SAE1 FAM114A1 UBE2Z CSDE1 TIFA QSOX1 PDE4D ATOH8 SEMA3C MAP3K20 PTX3 POMP
TUBA4A RPS24 NUP62 TAF13 RNF20 TSC1 APCDD1L USP28 BGN URM1 SRRM1 ABHD13 RXRA CPQ RTKN2 EHD1 PDPR EOLA1 GRIN2A ILF3 ARGLU1 RAI14 SLC1A4 AXL MICAL2
TAGLN ENAH ZFP91 BUB3 TFAM TPGS2 PI4K2A GSR IFITM3 TPRA1 MMP24OS SIX4 WBP11 EFNB2 FERRY3 GRB10 CLMP TGFBR3L SIRPA PDE4DIP PANX2 HTRA2 GLIS1 IGF2BP1 RNASEH2C
CLN5 RTF2 SSPN ZRANB1 SASS6 HHIP FBXL7 CLDN11 PTP4A2 GPD2 GCLM LDHA PSME3IP1 DENND5B TMEM258 TARDBP POLR2L TSHZ3 CEP78 COL8A1 VAMP7 ARFRP1 UBXN11 HYI MKI67
TENT5A CAMK2G EPSTI1 MRPL17 FLNA NKPD1 QNG1 DSN1 MYCBP2 AP2M1 BEX4 MNMIP1 TRAF1 ABCC4 RBM24 STAU1 ZBTB7A OXCT1 YWHAE RAB22A CHCHD7 SARNP AK1 CDT1 DSTN
COL5A1 KCNN4 ZNF253 RNASE7 TMEM25 DPP9 SWAP70 ITGA4 FAM107B FZD6 ZZZ3 ADAM12 ARMCX1 PICALM METTL1 NALF1 MIER1 ATP8B1 SGK1 SUZ12 M6PR CENPS-CORT NMI INA ATP5F1E
CD55 CRNKL1 IFITM2 NMT2 ACBD3 LSM3 CDKN2B TARS1 SATB1 RECQL DIAPH3 PSMD1 SMARCA2 COPZ2 TMEM245 ZYG11A PAF1 TBC1D2 ZNF469 DGKE PIEZO2 EPG5 NPEPPS NID1 SNTB2
PFDN1 EIF2AK2 CDK5RAP2 NECAB1 NEGR1 SLC35B3 EHD2 E2F1 LRRC59 GATA6 CYB5R5 FBLN7 DNAAF10 RNASEH2A IRF1 OSER1 IRAK1 PTPN14 POP5 PNPLA4 LLPH EMG1 PRDX1 EXOSC2 ABCA1
PINK1 NR2F2 BNIP3L GOLGA4 MICA SMAD3 ERGIC2 TRAPPC4 DDX46 TCEAL1 SLFN12 OXTR IL6ST FBN1 ARMCX5-GPRASP2 TMEM18 CTNS CCDC18 CYB5R3 KITLG VCAM1 TRMT112 HDAC9 DOCK10 ACTG2
FKBP4 UBXN1 BOD1L1 SLC25A23 C9orf40 FGF13 TMEM79 TPM1 CLIP1 CLSTN1 SLC46A3 MPG SLC20A1 SRGN DTL DMRTA1 ARL3 ITGBL1 GINS1 NAP1L4 XKR6 SERPINB1 PRPF4 YIPF5 FBLIM1
CDK19 ATAD2 PTPMT1 SUB1 ZDHHC3 EIF2S2 CAPZB FOXL1 SPART AMPH MLPH BARD1 BDNF RAB27A CKAP2 ZNF541 HELLS SLTM WTAP IGF1R SLC8A1 SP100 PVR CIMAP1B TP53RK
RBFOX2 RGS5 MSH6 SRSF3 POLD3 RANGAP1 NDUFA9 DSG2 ARHGEF17 NALCN DKK3 FOXP1 RASSF7 ATL3 TULP3 RAB5IF GPR176 DPF2 MARCKS TNIP1 PLAG1 ACCS RAB3B ARHGAP29 PPP6C
ATG12 SF3A3 TGOLN2 KRT17 PLOD2 MCM8 SLITRK5 ZNF234 ENO1 GPANK1 RNASEH2B TEC ANKRD52 LDLRAD2 NXPH3 CGAS PSMD8 FNBP1 DUT TRAM2 PAQR4 SPECC1L USP14 FAH CYRIB
SLC12A6 KIF11 KPNA6 JPH2 AHRR TMEM47 HERC4 BEST1 PPP2R2A VPS36 EMB EFEMP2 OAZ1 TES PARP8 NR0B1 EXOC3 ITGB1 COX15 PHGDH CTTNBP2NL NPRL3 STAT6 UCHL1 ENOSF1
CACUL1 ITGA11 BCL9L ARHGEF12 ARHGAP24 COL6A3 VGLL3 ZDHHC14 SESN2 NARS1 GNB1 TNFRSF10D HABP4 FBXO5 ATP6V1G1 CUTA GLIS3 CCDC15 SIM1 POU2F2 TMCO4 EML5 WASF2 GTPBP8 GREM1
EPB41L4B PYROXD1 NRIP3 IFFO1 MSRB3 RNF141 USP48 POLA2 SLC16A3 GPATCH11 TPX2 LRRC8C NKX2-6 CHID1 SLC16A7 EIF4A1 FABP5 SYNJ2 PLS3 GALNT2 KCNMA1 MYBL1 DSPP MNS1 GRAMD2B
NABP1 YBX1 BMP4 RNF144B NFIB NEXN KCTD20 RHNO1 CUL4A DDA1 NIPSNAP3A SERINC3 LAMP1 EIF3A ZNF106 AP5S1 FAR2 TPM4 ING3 GINM1 SPNS1 NOL9 COMMD9 NR3C1 ASAP1
UPF3B IGFBP1 STXBP6 EPS8 CLSPN CTPS1 ATRNL1 AK4 NEFH CSE1L STK17B HNRNPUL2 DLG1 IL18BP BEX2 MCM4 YWHAB XRCC6 RAB27B CRYBG1 NCEH1 MAN2B2 ACTN1 ARPC2 NGF
CISD1 CDK1 DAB2 ARL6IP5 PGR SEL1L3 POLE3 IRAG1 NDUFC2 EIF3F CCDC152 MYLK KMT2A CTSZ INTS6 SRP14 SLC9D1 SDHA GAL3ST3 SCN8A LAYN CXCL3 AKT3 UQCRB PSMC3
ANKRD28 APLP2 TMEFF2 IL6 B4GALT1 TAX1BP1 RNF10 C11orf87 ZEB2 RARS1 LAMB1 CXCL8 TCF7 UGDH MON1B NBR1 GNB5 RBBP8 THRAP3 MTCH2 CXCL5 MICU1 PIGT GPRASP1 PCLAF
SMIM44 ALDH1A3 GPRC5A PRRX1 NQO1 KLF5 ALCAM SAMD12 CPNE8 GALNT3 PA2G4 GNL1 PRDM8 MYL6 P3H2 COL5A2 TIMM10 POLR1A IPO5 ANAPC16 B2M MORC4 VPS72 SPATS2L C11orf58
RBL1 BNC2 SPAG16 TMEM126B TRABD2A ASB1 MRTO4 RRAD FTH1 PAX6 TPP2 SNRPD3 LHFPL6 MAPRE2 LMOD1 ELOVL7 RNF121 TMOD3 MEA1 SNX3 PLCE1 VPS13A PHF11 PDE3A MRPL14
AGPS ETS2 WDR1 SNAP29 AKAP12 UBE2S NETO1 DDAH1 BRCA1 CAPZA1 HACD1 TUBGCP2 KHDRBS3 H2AJ MGA ADAMTS1 DEK BHLHE41 AMOTL2 AFF3 ANK1 IFI16 PSIP1 GNG12 TEX30
RNASE1 MCM10 DOCK5 GHITM TM9SF3 NCOA7 PDCD4 FBLN1 MICOS10-NBL1 ZCWPW1 MYO1E LNPK MOB3C STAT1 TWIST1 ANAPC11 SERPINE1 ZWILCH RPS26 LPCAT2 RCCD1 SOD2 UFD1 SF3B2 TEAD1
KIF4A CENPI MYL9 TMBIM4 UQCR10 LUZP1 CAVIN1 LRRC47 RNF11 KLRB1 TUBA1C SLC25A11 SENP1 EFHD2 AK2 FIGNL1 DDR2 TLX2 ZFHX4 TAF7L NRXN3 EXT1 MAP3K13 THOP1 DNAJC5
POTEF LASP1 SNRNP48 CCNB1 LOXL2 KANK2 DCBLD2 STX3 TNFAIP3 RALGPS2 MXD3 GBE1 RIMS1 PRR16 RRM1 PTBP3 CHEK1 NUDT16 JAK2 CLIP4 DSE PRPF19 TMBIM6 CREBZF TMEM132D
RAB8A PDLIM5 DENND2D ANKRD18B BACE1 CAP1 AREG TSLIG3A HPS5 FOXA1 RNF152 MECOM RNF214 RBMS1 CKAP4 RAB33B LPAR1 MRPS10 SPRYD3 PHF3 WAPL CSNK2B LMO7 PHACTR2 LACC1
PPFIA1 SSX2IP EXO1 RTN4 NMNAT2 KLF12 ZBTB38 PLPP4 RNF212 RBM20 KIF20B CD63 SET TACC1 RELB RAD18 RAD51AP1 FAT3 AMOTL1 PTPN1 MSL3B NT5C2 TLN1 TPD52L1 WDFY1
ARL4D PTPRM ZNF354C DNASE2 AIFM2 OCLN STMN1 MRPL51 MBNL1 SHCBP1 HCCS TNFAIP8 TMEM50A GORAB RGS4 FOXC2 CCDC91 AOX1 RAB31 NTMT1 TFAP2A SLA2 PSMA4 TDRD12 PXDN
CAV2 ANLN CHAF1A PICK1 NID2 PSMD2 COX20 TBX3 CORO1B GMNN NECTIN3 TFPI USP1 BCAP31 WWC1 ATP1B1 ASPH ARMC9 AHR ADAMTSL1 TMF1 MKNK2 ADAMTS12 GTSE1 FLNC
WIPF2 NDC80 DNAJC6 ARHGAP35 THY1 ADD3 BRIP1 CAPN2 GRB2 DOCK2 DERL1 RAB42 PARVA SNAPC5 CIMIP2A ELF4 BICC1 PPP1R3D ELOC GNAI3 CCNYL1 IL4R PXMP4 DYSF PEA15
BDH1 MYOF LEF1 NSFL1C DPEP2 CSGALNACT2 ELL2 FN1 CDSN TAPBP GBP1 CXCL2 DDX27 ASRGL1 JAK1 TSPAN2 MCM3 UCHL3 ZFHX3 LRRFIP2 NRP1 CMSS1 PLEKHB2 ARFGEF2 PTGFR
GLIPR1 SKA2 SLC2A4RG ACTN4 ZMAT2 NEK7 MAP1LC3A NCAPG SMAD6 CHRDL1 FLOT1 EIF2B3 SRGAP1 CRIM1 TMEM156 RAD23B MRPS18B CHKA BOLA3 BAIAP2L1 AKIRIN1 TOX FAM111B MRE11 CENPB
TCEAL6 KRT18 C9orf78 CRACD PARK7 C5orf46 RRAGC CEP57 ISG20L2 CD59 TPM3 CEP55 ST6GALNAC3 BLOC1S5 WDR76 TENT4B NNMT KIF15 BASP1 MTCH1 RPL22 PLAC8 COL1A2 EBNA1BP2 ING4
CAV1 KIF3B BAG2 MAVS GLE1 PDRG1 FBXO25 SH2D4A FAF1 ANKRD30B PLAAT3 DSC3 COL4A2 DLC1 DHFR ARHGEF28 EXOSC1 ZWINT SMPD1 TMPRSS4 DST TMEM223 NNT NAV2 MYCBP
PRKAR2A TXNDC17 CUL4B ARHGAP18 STAC COPB1 UBA2 ACTR2 ZCCHC17 KCNS1 ANKRD13A PKP4 MMGT1 PAPSS2 MGLL ACO1 REEP5 S100A2 TIMM8B POC1A MRNIP CYLD MCFD2 BLOC1S2 FANCB
FLYWCH1 FZD2 FAM204A MOXD1 C2CD2L PLCB4 FGF14 VCL NCAPD2 PLEKHN1 SLFN5 TMEM14B SLFN11 FAM111A MTBP TLCD4 TRAPPC2L CHAC1 RPF1 ZNF717 AARS1 ATP6V0E1 PCDHGA5 DKK1 SUSD1
TRIM37 ZNF22 TCF19 LGALS1 EPM2AIP1 ETS1 WNT5B TAF10 CCBE1 DNTTIP2 RNF32 PHLDB2 ADAMTS6 E2F8 LAMA4 TBC1D1 TTC1 NUP50 PHACTR4 SSRP1 MRPS16 WNK1 MMP24 PRC1 OMA1
SLC35H1 SMC4 SLCO1B1 NTN4 UTP11 ARHGAP10 CHD3 KRT8 BBX MYOCD ARPC5L VTA1 SPRING1 PGAP1 PPHLN1 UQCRQ VSIG10 TLR4 GPX8 MRPL13 SMARCA1 GOLT1A ASXL1 SUGT1 RDX
HNRNPR EI24 CHMP4B MAN1A2 SLC7A14 RAD9A RND3 PPCS COL1A1 KIF1C PDE1C STK4 SPC25 PAX3 TKFC LITAF THEM6 LDOC1 NEDD1 C1R UGCG SHOX2 HMGN2 TPM2 GLTP
TNFSF18 TFPI2 SNF8 RER1 C21orf91 NKX3-1 SMC3 MCM5 SERP2 CDCP1 PALLD RBM39 SH3GLB1 TJP2 ERBIN LTN1 CENPK SYCP2 TRIM25 EPB41L1 DNAJC9 TMEM65 SMIM12 ABLIM3 RASSF8
ARIH2 CMTM6 UQCC2 NPAT TXNRD1 CCDC186 SIRAL1 NELFE AHDC1 HPS1 CNN2 WASHC2A BIRC3 MOCOS MIURF
